Organism: Mus musculus
Source: Enrichr library RummaGEO DrugPerturbations 2025
Set type: genes differentially expressed after treatment with a drug or compound
Resource: https://rummageo.com/

Up-regulated or higher (75):
- Dlx5 (distal-less homeobox 5)
- Mideas (mitotic deacetylase associated SANT domain protein)
- Junb (jun B proto-oncogene, AP-1 transcription factor subunit)
- Rps27a (ribosomal protein S27A)
- Gadd45g (growth arrest and DNA-damage-inducible 45 gamma)
- Pim3 (Pim3, proto-oncogene, serine/threonine kinase)
- Irf2bp2 (interferon regulatory factor 2 binding protein 2)
- Arl4d (ADP-ribosylation factor-like 4D)
- Stil (Scl/Tal1 interrupting locus)
- Noct (nocturnin)
- Nr4a1 (nuclear receptor subfamily 4, group A, member 1)
- Fosb (Fos B proto-oncogene, AP-1 transcription factor subunit)
- Fos (Fos proto-oncogene, AP-1 transcription factor subunit)
- Emd (emerin)
- Egr3 (early growth response 3)
- Aoc2 (amine oxidase copper containing 2)
- Plk3 (polo like kinase 3)
- Mex3b (mex3 RNA binding family member B)
- Errfi1 (ERBB receptor feedback inhibitor 1)
- Etv3 (ets variant 3)
- Dusp1 (dual specificity phosphatase 1)
- Klf6 (Kruppel-like transcription factor 6)
- Cbx4 (chromobox 4)
- Nfkbiz (nuclear factor of kappa light polypeptide gene enhancer in B cells inhibitor, zeta)
- Maff (Maf bZIP transcription factor F)
- Btg2 (BTG anti-proliferation factor 2)
- Pde4d (phosphodiesterase 4D, cAMP specific)
- Dusp6 (dual specificity phosphatase 6)
- Nrn1 (neuritin 1)
- Dipk2a (divergent protein kinase domain 2A)
- Jun (Jun proto-oncogene, AP-1 transcription factor subunit)
- Plk2 (polo like kinase 2)
- Hspa14 (HSPA14, heat shock protein family A (Hsp70) member 14)
- Siah2 (siah E3 ubiquitin protein ligase 2)
- Egr4 (early growth response 4)
- Sertad2 (SERTA domain containing 2)
- Dnajb1 (DnaJ heat shock protein family (Hsp40) member B1)
- Rtl5 (retrotransposon Gag like 5)
- Ccnl1 (cyclin L1)
- Ccno (cyclin O)
- Erf (Ets2 repressor factor)
- Srf (serum response factor)
- Fbxo33 (F-box protein 33)
- Npas4 (neuronal PAS domain protein 4)
- Srsf5 (serine and arginine-rich splicing factor 5)
- Ccn1 (cellular communication network factor 1)
- Ptp4a1 (protein tyrosine phosphatase 4a1)
- Ppp1r15a (protein phosphatase 1, regulatory subunit 15A)
- Sik1 (salt inducible kinase 1)
- Lysmd3 (LysM, putative peptidoglycan-binding, domain containing 3)
- Amigo3 (adhesion molecule with Ig like domain 3)
- Unc45a (unc-45 myosin chaperone A)
- Arc (activity regulated cytoskeletal-associated protein)
- Ier5 (immediate early response 5)
- Klf10 (Kruppel-like transcription factor 10)
- Ptbp1 (polypyrimidine tract binding protein 1)
- Klf16 (Kruppel-like transcription factor 16)
- Egr2 (early growth response 2)
- Kdm6b (KDM1 lysine (K)-specific demethylase 6B)
- Mknk2 (MAP kinase-interacting serine/threonine kinase 2)
- Irf2bpl (interferon regulatory factor 2 binding protein-like)
- Msantd7 (Myb/SANT DNA binding domain containing 7)
- Ier2 (immediate early response 2)
- Egr1 (early growth response 1)
- Gadd45b (growth arrest and DNA-damage-inducible 45 beta)
- Per1 (period circadian clock 1)
- Lmbr1l (limb region 1 like)
- Maml1 (mastermind like transcriptional coactivator 1)
- Mcl1 (myeloid cell leukemia sequence 1)
- Opn1mw (opsin 1 (cone pigments), medium-wave-sensitive (color blindness, deutan))
- Tiparp (TCDD-inducible poly(ADP-ribose) polymerase)
- Pcdh8 (protocadherin 8)
- Fosl1 (fos-like antigen 1)
- Chka (choline kinase alpha)
- Frat2 (frequently rearranged in advanced T cell lymphomas 2)

Down-regulated or lower (19):
Ctu1, Dyrk3, Etaa1, Exo5, Lig4, Senp8, Zbtb26, Zfp128, Zfp319, Zfp329, Zfp553, Zfp697, Zkscan4, Zkscan8, ZNF397, ZNF646, ZNF791, Zscan2, Zscan20

Gene list: GSE175920 0 V 2 NMDA MOUSE
Study: GSE175920
